# Asxl2 Shrna Kd Skno-1 GSE84358 1

Organism: Homo sapiens
Source: Enrichr library RNAseq Automatic GEO Signatures Human
Set type: genes differentially expressed between conditions of a GEO RNA-seq study

Up-regulated or higher (250):
AC006011.4, ACTR6, ADAMTS8, ADGRG3, ADPGK, ADSS2, AL513523.1, AL513523.2, ALOX5AP, AMIGO2, AOC1, AP3S1, APH1A, ARB2A, ARMCX7P, ATP1A3, ATP23, ATP5ME, ATP5MJ, ATP5PD, ATP5PO, ATRAID, BSCL2, C16orf95, C18ORF21,
C1D, C5orf15, CBS, CCDC15, CCDC170, CCDC25, CD101, CD44, CD81, CEBPD, CENPH, CENPQ, CEP20, CHCHD2, CHMP5, CHRDL1, CKM, CKS1B, CNIH1, CNIH4, COA6, COA8, COQ5, COX20, COX4I1,
COX5B, COX6C, COX7A2, COX7C, COX8A, CSF2RA, CSNK2B, CTD-2369P2.12, CTSH, CXCL8, CYC1, CYTL1, DAD1, DCPH1, DCTN3, DDT, DDX11L2, DMAC1, DNAJC19, DRC7, EIF4EBP1, ELMOD2, ENO1P1, ERP44, ESD,
ETFB, ETV4, ETV5, FBL, FGGY, FKBP3, FPGT, FTL, GALNT12, GFPT2, GOLGA2P10, GPANK1, GPKOW, GSTM4, GTSF1, HAX1, HDDC3, HHAT, HINT1, HSBP1, HSPE1-MOB4, IGFL2, IMMP2L, IRS2, JAGN1,
JAML, JOSD2, KBTBD4, KLHDC3, LST1, LTB, LYRM1, MANBAL, MCTS1, MDFIC, MDH1, MDH2, MEST, METRNL, METTL26, MMADHC, MNAT1, MORN2, MPZL2, MPZL3, MRPL2, MRPL22, MRPL23, MRPL33, MRPL39,
MRPL51, MRPL53, MRPS18B, MRPS18C, MRPS35, MYL12A, MZT1, MZT2A, MZT2B, NCF1B, NCS1, NDRG1, NDUFA2, NDUFA8, NDUFB11, NDUFB4, NDUFB5, NDUFB6, NDUFB8, NDUFC2, NDUFS4, NDUFV2, NEDD8, NFU1, NME2,
NME4, NR2F6, NRP1, NSMCE1, NT5C3A, OST4, PAAF1, PCBD1, PCED1B, PCNP, PEX7, PGAM4, PIERCE1, PLAUR, POT1, POU5F1B, PPIAP11, PPP1CB, PRDX3, PRG2, PSMB10, PSMC1P5, PSPH, PSTPIP2, RABGAP1,
RASGRF1, RBIS, RBMS1, RBX1, RFLNB, RGMB, RHOU, RIBC1, RMND5A, RNF167, RNF7, ROMO1, RP11-345J4.5, RP11-34P13.15, RP11-423H2.1, RP11-468E2.1, RP13-228J13.5, RPA3, RPL39L, RPS2P55, S100B, SCN4B, SCNM1, SCOC, SDHAF3,
SDHC, SEC61G, SELENOK, SF3B5, SF3B6, SFT2D1, SHISA3, SLC15A4, SLC25A38, SMIM30, SMN2, SNRPA, SNRPD2, SSR2, STYXL1, TAF9B, TATDN1, TFR2, THOC7, TIPRL, TMED4, TMEM101, TMEM14B, TMEM170A, TMEM176A,
TMEM176B, TMEM179B, TMEM240, TMEM258, TNF, TNFSF13, TOMM7, TRAPPC5, TRDC, TRMT112, TVP23C, TXN2, UBL7, UCP2, ULBP1, UQCR11, UQCRB, UQCRC1, UQCRC2, UQCRH, USE1, VDAC1, VDAC2, VEZT, ZHX1-C8orf76

Down-regulated or lower (250):
AAK1, ABCG1, ABL2, AC008522.1, AC009120.3, AC096949.1, AC254944.1, ADAMTSL3, ADARB1, AGO2, AIF1L, ALOX12P2, AMIGO3, ANKHD1, ANKRD36, ANKRD36C, APC, ARHGAP35, ARID1A, ASH1L, ASTN2, ASXL2, ATG2B, BCL9L, BDP1,
BIRC6, BPTF, BRD10, CASD1, CAVIN1, CCDC57, CCDC88C, CCDC92, CD70, CDHR1, CDK6, CEP131, CEP350, CH17-232I21.1, CHRNA7, CICP14, CICP27, CIT, CLASP1, CMTM4, CNTRL, CPLANE1, CRACD, CROCC, CRYBG1,
CRYBG3, CTC-260F20.3, CTD-2010I16.1, CTD-2083E4.5, CTD-2132N18.3, CTD-2561J22.2, CUX1, DAPK1, DDI2, DLC1, DND1P1, DNM1P47, DOP1A, DOP1B, DST, EEPD1, EML6, EP300, EPS8, ERC1, EVC, EVPL, FAM169A, FAM228B, FBXO15,
FHIP2B, FKBP5, FOXJ2, FRYL, FURIN, GALNT6, GJA3, GMPR, GNMT, GOLGA8K, GOLGA8M, GOLGA8O, GOLGA8Q, GOLGA8R, H3C6, H6PD, HECTD4, HERC1, HERC2P4, HIPK1, IGSF9B, IKZF2, IL6ST, INTU, IQGAP2,
IQSEC1, ITPR1, ITPR2, ITSN2, JAK1, JRK, KAT6A, KAT6B, KDM5A, KIAA1328, KIAA1549, KIF13B, KMT2A, KMT2C, KMT2D, KY, LAMC3, LASP1NB, LRP4, LRP6, LRRC37A4P, LUZP1, LY75-CD302, MACF1, MAP3K5,
MAP3K9, MED12L, MEFV, MEGF6, MEGF8, MERTK, MLANA, MRTFB, MYCBP2, MYO15B, MYO5A, MYO9A, MYO9B, NBPF19, NBPF20, NCOA1, NCOR1, NCR3LG1, NEK10, NIPBL, NLRC3, NLRC5, NSD1, NSFP1, NTNG2,
NUMA1, NXPE3, PACS2, PCDHB13, PDPK2P, PER3, PFN1P2, PHACTR4, PHC1, PHC1P1, PIK3C2A, PIK3C2B, PLG, PLXDC2, PLXND1, POLE, POLR1HASP, POU2F2, PPM1L, PRRC2B, PRRT4, PTGIR, PTPN14, PYGO1, RAB11FIP3,
RAI1, RBMS1P1, REV3L, RP1-27O5.3, RP1-76C18.1, RP11-1212A22.1, RP11-22B23.2, RP11-261B23.1, RP11-274B21.1, RP11-382B18.5, RP11-536C10.3, RP11-927P21.7, RP5-1063M23.3, RPAP2, SANBR, SETD2, SH3PXD2A, SIK2, SIK3, SIPA1L3, SLC2A6, SLC3A1, SLC5A10, SLFN12L, SMG1,
SMG1P3, SOD2, SORT1, SPDYE1, SPDYE5, SPEN, SPIRE1, SPTAN1, SPTBN1, SRCAP, ST6GAL2, STAG3, STAG3L5P, STARD9, TAF1, TBC1D16, TBC1D8B, TCHH, TECPR2, TEP1, TET3, TIGD3, TNRC18, TP73, TPRG1L,
TRAF5, TRGV1, TRIO, TTC28, TTN, TTYH3, TUT4, UBR4, UVSSA, VPS13A, VPS13B, VPS13C, VPS13D, WASH5P, WDFY2, WDFY3, WIPI1, XYLT1, ZBED6, ZBTB40, ZDHHC8BP, ZFYVE16, ZNF629, ZNF783, ZNF81

Study: GSE84358
